Organism: Homo sapiens
Source: Enrichr library LINCS L1000 Chem Pert
Set type: genes differentially expressed after treatment with a drug or compound
Resource: https://clue.io/

Up-regulated or higher (103):
- ABCA1 (ATP binding cassette subfamily A member 1)
- ABCF2 (ATP binding cassette subfamily F member 2)
- AKR1B1 (aldo-keto reductase family 1 member B)
- AMDHD2 (amidohydrolase domain containing 2)
- ANP32A (acidic nuclear phosphoprotein 32 family member A)
- AP2S1 (adaptor related protein complex 2 subunit sigma 1)
- APLNR (apelin receptor)
- APMAP (adipocyte plasma membrane associated protein)
- APOA1 (apolipoprotein A1)
- ARHGAP19 (Rho GTPase activating protein 19)
- ARHGAP28 (Rho GTPase activating protein 28)
- ARID5B (AT-rich interaction domain 5B)
- ARRB2 (arrestin beta 2)
- ATP11A (ATPase phospholipid transporting 11A)
- ATP1A1 (ATPase Na+/K+ transporting subunit alpha 1)
- ATP2B3 (ATPase plasma membrane Ca2+ transporting 3)
- BAP1 (BRCA1 associated deubiquitinase 1)
- BAZ2A (bromodomain adjacent to zinc finger domain 2A)
- BCL6 (BCL6 transcription repressor)
- BNIP3 (BCL2 interacting protein 3)
- BTBD3 (BTB domain containing 3)
- C11orf71 (chromosome 11 open reading frame 71)
- C1QB (complement C1q B chain)
- CALHM2 (calcium homeostasis modulator family member 2)
- CARMIL1 (capping protein regulator and myosin 1 linker 1)
- CCDC59 (coiled-coil domain containing 59)
- CCDC81 (coiled-coil domain containing 81)
- CCND2 (cyclin D2)
- CD44 (CD44 molecule (IN blood group))
- CDC14B (cell division cycle 14B)
- CDK10 (cyclin dependent kinase 10)
- CDX1 (caudal type homeobox 1)
- CENPS (centromere protein S)
- CPA2 (carboxypeptidase A2)
- CTNNAL1 (catenin alpha like 1)
- CUL9 (cullin 9)
- DCAF11 (DDB1 and CUL4 associated factor 11)
- DDX28 (DEAD-box helicase 28)
- DHRS7 (dehydrogenase/reductase 7)
- DNTTIP2 (deoxynucleotidyltransferase terminal interacting protein 2)
- EBLN2 (endogenous Bornavirus like nucleoprotein 2)
- ECPAS (Ecm29 proteasome adaptor and scaffold)
- EPS8L1 (EPS8 signaling adaptor L1)
- ESR1 (estrogen receptor 1)
- FAM149B1 (family with sequence similarity 149 member B1)
- FBXO9 (F-box protein 9)
- GAPDH (glyceraldehyde-3-phosphate dehydrogenase)
- GAS8-AS1 (GAS8 antisense RNA 1)
- GMFB (glia maturation factor beta)
- GPATCH1 (G-patch domain containing 1)
- GPR137 (G protein-coupled receptor 137)
- GTF2H2B (general transcription factor IIH subunit 2B (pseudogene))
- HLA-DRA (major histocompatibility complex, class II, DR alpha)
- HNF4G (hepatocyte nuclear factor 4 gamma)
- HOMER2 (homer scaffold protein 2)
- HUS1 (HUS1 checkpoint clamp component)
- IDUA (alpha-L-iduronidase)
- IGKC (immunoglobulin kappa constant)
- IL13RA1 (interleukin 13 receptor subunit alpha 1)
- ITCH (itchy E3 ubiquitin protein ligase)
- ITM2B (integral membrane protein 2B)
- KCND3 (potassium voltage-gated channel subfamily D member 3)
- KIF5C (kinesin family member 5C)
- LAMB4 (laminin subunit beta 4)
- LMO4 (LIM domain only 4)
- LPIN1 (lipin 1)
- MARS1 (methionyl-tRNA synthetase 1)
- MSX1 (msh homeobox 1)
- NABP1 (nucleic acid binding protein 1)
- NPAS1 (neuronal PAS domain protein 1)
- NPAS2 (neuronal PAS domain protein 2)
- NPM1 (nucleophosmin 1)
- NPRL3 (NPR3 like, GATOR1 complex subunit)
- NPTN (neuroplastin)
- NUCB2 (nucleobindin 2)
- OGFRL1 (opioid growth factor receptor like 1)
- OR2B2 (olfactory receptor family 2 subfamily B member 2)
- PKP3 (plakophilin 3)
- POLR1C (RNA polymerase I and III subunit C)
- PPP1CC (protein phosphatase 1 catalytic subunit gamma)
- PRCP (prolylcarboxypeptidase)
- PRKAG2 (protein kinase AMP-activated non-catalytic subunit gamma 2)
- RAD50 (RAD50 double strand break repair protein)
- RADX (RPA1 related single stranded DNA binding protein, X-linked)
- RPAIN (RPA interacting protein)
- RPL28 (ribosomal protein L28)
- SH3BP5 (SH3 domain binding protein 5)
- SMNDC1 (survival motor neuron domain containing 1)
- SUV39H1 (SUV39H1 histone lysine methyltransferase)
- SYK (spleen associated tyrosine kinase)
- TAFAZZIN (tafazzin, phospholipid-lysophospholipid transacylase)
- TBC1D1 (TBC1 domain family member 1)
- TDRD3 (tudor domain containing 3)
- TMEM230 (transmembrane protein 230)
- TMT1A (thiol methyltransferase 1A)
- TRPM3 (transient receptor potential cation channel subfamily M member 3)
- TSKU (tsukushi, small leucine rich proteoglycan)
- UBE2C (ubiquitin conjugating enzyme E2 C)
- UBQLN2 (ubiquilin 2)
- UTP14A (UTP14A small subunit processome component)
- WASHC3 (WASH complex subunit 3)
- XBP1 (X-box binding protein 1)
- ZNF148 (zinc finger protein 148)

Down-regulated or lower (102):
KXD1, AGXT, BCAT2, PAK6, DOCK6, ADH5, CEP85, EMC8, NTRK2, NRIP1, BLOC1S1, ATP6V0A2, GGA1, CENPC, PRKCQ, CD7, DNAJC4, HESX1, ARMCX6, LYRM1, HEBP1, BBS4, EIF2D, AFM, HEG1,
CNMD, POLR2K, DOC2A, ACAA1, EPOR, DNAH3, DDX19A, CSPG4, ESRRA, MAPKAPK2, HLTF, CDC14B, EIF3M, FAM163A, GET1, CREB1, ZNF586, PTK2B, BSPRY, ADAM23, AP3D1, COX5A, DIAPH2-AS1, NT5DC2, HLF,
TMEM258, MNAT1, CALM1, GJB3, GZMK, FOXO4, TP53BP1, ASAP3, NOSIP, GBX2, HSPH1, CHIC2, CENPM, FAM53B, PHGDH, BLNK, HFE, MELK, CACNB1, RFC2, ARHGAP25, DSCR4, PPIG, HBS1L, GSTZ1,
IGF2R, FEV, DCAF7, BABAM2, IGHM, FBXL6, FH, FLOT1, CD28, SCRN1, ACOT7, PCM1, BBIP1, CLDN18, COL8A1, CYREN, EML3, DDR1, DHRS2, EGFR, PIK3R4, RECK, CDC6, MMP1, CYP4B1,
GPR88, CSNK2A1

Set: CPC005 HA1E 6H-digitoxigenin-10.0
